Genes Down-Regulated In Human Granule Cells Vs Basket Cells GSE101912
Homo sapiens, Enrichr library HDSigDB Human 2021

Study: GSE101912
Set type: gene signatures collected for Huntington's disease research
Resource: https://www.hdinhd.org/

Genes (662):
CALML3, ELOVL5, PIKFYVE, TMTC1, SHISA6, RTKN, SPATA46, DAPK1, SLC6A1, ANAPC5, GSPT1, RFPL1, ADCY5, SAXO6, EML2, ALDOA, PLK1, MFN2, CHP1, SMIM32, ZCCHC24, CSDC2, GRWD1, MOXD1, ASGR1,
PRCC, TOMM40L, TUB, NEFH, DACT2, SLC1A1, MYH10, IGFBP3, ELOA, TTLL3, CCND2, VEGFA, PLP1, DRG2, TRIM32, CCP110, PRMT8, HRH3, PBXIP1, ERG, KITLG, USP31, STRA6, SIM2, ISG20,
CPXM2, MYG1, AMOTL2, MTF1, CHPF2, PALM2AKAP2, IGSF3, RAB7B, KCNG4, PARP6, OBSCN, GLDN, DHX38, PLEKHH2, TRAPPC3, COPE, IQGAP1, APLP2, SGPL1, GAD1, PABPC1L2B, POMT1, LOXL2, CYTH1, GOLPH3L,
PDE4B, CALM3, ICOSLG, FAM156A, AP2A1, CEP295NL, SEMA4D, PCARE, SLC8A3, TTYH2, SHH, CGREF1, DISP3, KCNJ9, SCGN, SYP, CDC14B, TAF1, LCP1, STX4, EXTL1, TIMM22, NASP, GLB1L2, MEGF10,
APRT, SHANK2, LRRC4C, ASPRV1, DBT, DOC2A, BOLA2B, ELAVL4, SYN3, NSG1, PBX2, ENC1, ARID4A, SCG3, RRP36, GHR, ZNF385A, PRKAR1A, RGS4, SMIM12, TAF1L, IL25, DENND10, FNIP2, WHRN,
PHLDB3, USP7, MRPL24, DESI1, TAFA2, THUMPD1, GNB5, TNFAIP2, ECE1, ZNF324, CACFD1, RND2, DGKZ, MAB21L2, VDR, IQSEC1, NOS1AP, SNPH, DCAF8, ADAMTS4, ADAMTS1, MAOA, PPP1R17, PTPN23, HOMER3,
COG4, FBXO2, ENDOU, WWC1, SLC9A7, HES7, ANKRD13A, TRPC5, GRK5, ACSL6, MYRF, FZR1, LRTOMT, NDUFS2, DKK1, RFPL4A, HEATR1, FAM181B, PSCA, MTCP1, CX3CL1, ARFGAP1, GRM8, CA14, NT5E,
PPP1R1B, CBLN2, PPP4R4, VLDLR, ADAM11, BMP1, RHOQ, TEX47, CHST3, FBN1, SNRPD2, OR13A1, IFT27, TMEM127, POFUT3, UBN1, RGMA, VAMP1, TSPOAP1, MIGA2, RUMY2, NECTIN2, GORASP1, PLCD3, AJAP1,
NLRC4, VCF1, SULT1A4, INSYN1, PPOX, SAXO5, WDR73, HTT, GLUL, GPR17, NDRG1, LINGO3, VCAN, NDUFS3, HMG20B, SLC12A4, HLF, GRHPR, TFAP2A, FBRS, GRM3, PRKCG, CCDC136, MASP1, INF2,
CALHM6, ATP8B4, POLL, TCF12, POM121B, CEBPD, RAB3B, RUMY1, RABAC1, FAM86B1, FBXO7, SEMA6D, TMEM63A, CHST7, RIPOR2, FNDC7, EML5, RHOC, SOCS2, CDK2AP2, ADGRB1, PLPPR4, MTMR4, MOG, ABAT,
MAPKAPK3, GPATCH3, BHLHE22, WASF2, LPL, LRRC38, PLXNA4, RFPL2, DERL1, PIH1D2, SLN, PEDS1, GRIA3, IER5L, APH1A, RASSF5, NKAIN2, RUMY4, APOA1, B4GALT5, HSPA1B, CLTC, SPOP, TMEM176A, ZNF687,
PNMA2, FUZ, ATG9B, ADARB2, CD247, CAB39L, SPHK1, URM1, ZMIZ2, TLR4, ZC3H14, FKBP9, ZBTB37, SCEL, UBIAD1, RPS19, ATP6V0A1, SPOCK3, GRAMD2B, CENPN, PTPN5, ENO1, TUFT1, RNH1, DUSP6,
PODXL, TOM1L1, BNIP1, KLHL35, UQCRC2, GFAP, HOMER2, DTX4, PRMT1, NLN, MARCHF4, LIPG, GP2, PPP1R13B, TOR3A, DAGLA, KCNS2, CNOT12, ZNF462, KPNB1, DDX5, TOMT, TMEM71, CEP43, KCNAB2,
OTUB2, SMYD4, RCC1L, MORN4, SPNS2, GPT2, ELMOD1, SDHAF2, ABHD5, TRIM67, GPAT2, PTPRK, VPS26B, ARHGAP35, ANKS1A, GRHL1, ERCC2, KIFC3, NMRAL1, TRPC6, RIN2, GALNT16, FRMD3, EPHB2, FKBP2,
CTR9, ADRB2, RAPGEFL1, TRIM46, RSAD2, PRDM8, PPP2R1A, MSANTD3-TMEFF1, MYCN, ZFP36L1, NEMP1, FBXL19, RFX5, KHDRBS2, GDE1, CDKN1C, INPPL1, GREM1, TJP2, RHNO1, DCX, PKNOX2, ADAM12, HIKESHI, RORA,
MID1IP1, TGFB3, TMEM44, CHD1L, PSMB10, ZNF324B, PNMT, FNDC5, CDC42EP1, MUL1, KIT, NOMO1, ARHGAP32, FAM156B, TXNDC11, FAM124B, FAM78B, CELSR2, GOLIM4, ARL3, RGS3, IQCK, IL24, LBX1, CACNG8,
NOMO3, GDPD1, MOBP, PDZD2, MLH1, MPPED2, TAF6L, DMPK, MFAP3L, NDRG4, MAP3K9, TPPP3, FCRLB, GADD45A, TYMS, SULT1A2, ENG, ANKRD54, MARCHF11, UTP25, MGAT5B, LRATD2, KRT74, OXSR1, CDC73,
TNRC6A, IGSF11, BEAN1, TNS1, DRC11, NANOS1, OSBPL1A, BMP2, SORT1, CDC42EP4, SLC6A2, PEDS1-UBE2V1, TMEM41A, WBP1, ZBTB7B, DSCAML1, MLYCD, POLR3H, SP5, NOS1, POM121C, ST6GAL2, AQP6, STAT3, LHX5,
PLPPR5, MYO19, MOK, RAPGEF3, NHLH1, NEAT1, ZNF446, MAP6, NEFL, CARHSP1, MTHFD2, TMEM231, PFKFB3, CHST2, EDAR, PMM1, PTDSS2, TXLNA, FBXO34, RFPL3, BORCS6, TOM1, SH2B1, NOMO2, STX18,
PLEKHA6, SKOR1, FRMD5, PCDH10, CAMK2N1, ZBTB18, HPR, ADAMTS2, RASL10B, GIGYF1, CHRNA3, NAV1, KLHL1, DAAM2, TMEM143, NAGPA, SEPTIN1, TTBK2, PNMA8B, DALRD3, POM121, GJB3, DHODH, TTC8, DLC1,
EEF2KMT, DUSP10, PPP1R12B, PHGDH, HYPK, LRATD1, GNG5B, ERBB2, RUMY3, NXNL2, WFDC1, SLC32A1, BOLA2, SYNM, MATN1, HP, S100B, CIITA, GALNTL6, KIRREL3, KEAP1, ISLR2, CDC14C, CDHR1, APBA1,
GPR161, CAPN5, LYPD3, CPA4, ARAP3, SLC25A19, MMAB, ANKS3, CSRP1, CEBPB, ABCG4, TMEFF1, ATP5MC1, SIPA1L3, OSBPL5, MMD, VILL, KCNE5, PTPDC1, SHC3, WDR20, LMCD1, PWWP3B, BCAN, NDUFB11,
NPL, SLC24A2, USP43, RFPL4AL1, DENND10P1, HEPACAM, STMN4, TMEM59, IPO5, HS3ST5, GDF7, ELAPOR1, NECTIN1, FAM174B, DDX49, RFFL, GNG5, ST3GAL5, AIF1L, DDX28, CERK, MAN2A2, FAM170B, NIPSNAP1, CMTM5,
RPP25, ADRB1, TCP11L2, RGS16, LBR, SLC12A5, CHDH, MOB3B, TSPAN6, VPS35L, OPN4, BRF2, NR2C2, SULT1A1, DLL1, DHCR7, SLC30A1, HSPB8, CHRNB2, DHX58, ADGRG5, AGFG2, LUZP1, ADGRG1, TRIT1,
TFAP2B, FAM229A, GRIK3, PSME3, CNP, IRAG1, THNSL1, CAMK2A, MAP1A, RBM43, DEXI, LRRC73, LYRM1, FSCN1, RPRM, SPHK2, NDEL1, GPR137B, FBXO32, KHK, ADAMTS15, NRTN, SEC16B, SERPINH1, GPR37L1,
ANLN, CCDC141, SULT1A3, PPP2CB, CORO7, PARP11, EPOP, MIAT, LRRC34, GRIP1, IQSEC3, MDGA2, SPATA13, TRIM29, LIPH, NMT1, ANO7, HCN4, TTYH1, DNAJB1, UNC5D, NEUROG2, VRK3, DPP6, CMIP,
RGSL1, ACSBG1, PCP4L1, VWC2L, SORCS3, FZD8, SLC38A5, CREB3L4, PLCH1, GAD2, FAM86B2, AZIN2
